# CPC012 PC3 24H-bas 00535043-10.0

Organism: Homo sapiens
Source: Enrichr library LINCS L1000 Chem Pert
Set type: genes differentially expressed after treatment with a drug or compound
Resource: https://clue.io/

Up-regulated or higher (59):
ITSN1 OAT CAV2 COL1A1 AOX1 ITGB5 PCLAF CPD CFAP45 FRS2 MARS1 HSPA1L TCF12 GNB5 CACYBP APOE NOTCH1 L1CAM DUSP22 CHRDL1 ARHGAP11A CDS2 CBFA2T2 KAZALD1 FZD9
DNAJC6 FAM182B IFNGR1 CEP76 CASC3 DSTNP2 BRD3OS CDC14A PTK2B EP400 DCAF11 NAXD RAP1GAP TGM2 CA12 HNRNPA3 KBTBD11 PTGDR PROM1 ABL1 ELP4 GMNN DLGAP4 CXCR5 ERBB3
PPFIBP2 HUS1 CYP2E1 NPBWR2 LEPR ARHGAP28 NRF1 FAIM NRTN

Down-regulated or lower (24):
- AMDHD2 (amidohydrolase domain containing 2)
- ASXL2 (ASXL transcriptional regulator 2)
- AURKA (aurora kinase A)
- BTC (betacellulin)
- CD86 (CD86 molecule)
- CLDN7 (claudin 7)
- CRB1 (crumbs cell polarity complex component 1)
- DAXX (death domain associated protein)
- DEGS1 (delta 4-desaturase, sphingolipid 1)
- ESS2 (ess-2 spliceosome associated protein)
- FAM50A (family with sequence similarity 50 member A)
- FDFT1 (farnesyl-diphosphate farnesyltransferase 1)
- FOXG1 (forkhead box G1)
- FRAT2 (FRAT regulator of Wnt signaling pathway 2)
- GAS2 (growth arrest specific 2)
- H2AC8 (H2A clustered histone 8)
- LYRM1 (LYR motif containing 1)
- MROH9 (maestro heat like repeat family member 9)
- MYO1F (myosin IF)
- NRAS (NRAS proto-oncogene, GTPase)
- OXCT1 (3-oxoacid CoA-transferase 1)
- STAT5B (signal transducer and activator of transcription 5B)
- TFDP1 (transcription factor Dp-1)
- TP53BP2 (tumor protein p53 binding protein 2)
